Gene set: BRD-K37774987
Species: Homo sapiens
Database: Harmonizome dataset LINCS L1000 CMAP Chemical Perturbation Consensus Signatures
Set type: small molecule perturbation
Association: gene-small molecule associations by differential expression of gene following small molecule perturbation
Measurement: gene expression by L1000 assay

Increased expression (259):
BTF3P11, DNTT, SLC18A1, RAB21, ADM, TNKS2, DDIT3, TFDP2, PARP11, SLC35A5, TRIM52, CCNB2, L1TD1, SEC61G, TAF4, MMP1, CDH2, SCG5, PRKCA, RIMBP2, DOP1A, HAGH, LGR4, TAF7, KCNN2,
NDUFB4, MFAP3, MZF1, ANXA13, ACE2, SPINK2, CHRNA3, DOK5, PMM2, DR1, CLINT1, EDEM3, CYP17A1, SH2D1A, ARPC2, PCMTD2, RBM34, PRDM14, ZNF345, CD1E, HAND2-AS1, UTP3, HAT1, TDG, ZNF140,
NUSAP1, PIGG, SATB1, PLEKHA8P1, TP53TG1, RABIF, IL6R, HILPDA, PHOX2B, PELO, DET1, HUS1, CHIC2, HJURP, EMC8, MIS12, GIPC2, ANKLE2, DSC2, TOX, FANCI, SPRING1, ZNF263, NANOG, RRM2,
C3orf52, SPINK4, CHGB, METTL22, HHIPL2, KHDC4, CSNK1A1, SV2A, SAFB2, TRIP4, PIPOX, REG3A, RAP1GAP2, ADA, FYB1, KRT9, CPSF6, SHQ1, PBLD, HELLS, PRR5L, H2AC18, USP15, ACSBG1, ECHDC2,
H2AC6, DDO, TTC1, TSLIG3A, WT1-AS, SNHG14, CEP350, PSME3IP1, SLC12A3, RPRD2, MXI1, SAP30L, APOBEC1, SRSF5, UBE2J1, EFNA1, OAS1, TSPYL4, RNF11, FGF2, FOXO3, RCAN3, ZNF292, CMTR1, CLCN5,
MMP3, SUCLG1, ZNF770, RNF44, SAYSD1, CD164, RNF128, CARMIL1, NEK7, RFC5, ASTN1, GOLPH3L, CCSER2, ZSWIM1, LINC00115, SMOX, PDHX, TCTA, ZNF3, PLIN4, LDB2, MED13, OIP5, ZNF484, DENND1B,
QPCT, GYPC, SERPINB7, BNIP3L, ELP5, EOLA2, FMO5, DNMT3B, CHFR, BBOX1, POP5, FNTA, DEFA5, EDIL3, UBR2, ZSCAN32, ABCD2, FAIM, FSCN1, CD2AP, EPB42, ATF5, UIMC1, SYPL1, LINC01260,
ASF1A, FA2H, PIK3C2B, ZFC3H1, REG1B, RUBCNL, POLR3C, LTN1, ATP6V1D, CHD1L, CD46, SIGLEC6, IMPG2, PPP2R2B, ISCA1, AMT, PART1, HOXC6, GABRB3, REG1A, ISCU, GREM1, PNLIP, FRAT2, TNFRSF11A,
DIDO1, GBA3, USH1C, NOX4, CXCL12, TPD52L2, ACVR2B-AS1, TSPYL1, TMCC2, SLC4A8, CEP72, DYNC2H1, PNLIPRP2, MRPS11, POU5F1B, GLRX5, FICD, TBXA2R, SLC25A17, BEAN1, FAR2, COX17, OSBPL8, CEP63, LGALS2,
C21orf91, PCCB, MRPL46, ADAM10, CAND1, CAPN9, TBX3, AGL, OSBPL2, PCYT1B, ALG13, CD28, ATP8B2, COBLL1, POP7, ATP5ME, TEK, PSMA7, CD1A, RIC8B, TFB2M, SLC13A1, LINC01587, DACT1, BIRC2,
RPL19, EFCAB14, ZBTB3, LIN28A, SFXN3, PARPBP, KBTBD11, ZGPAT, ZNF135

Decreased expression (241):
CD19, HLA-DPA1, EN2, PTDSS1, PHACTR4, CES1, CDK5RAP2, PAX5, MAGEA3, HLA-DMA, JAG2, HLA-DRB1, SEMA4F, PIEZO2, GOLM1, ADCY3, B4GALNT1, NEDD4L, POLR1E, KCND3, PYCR1, CADM3, PSTPIP2, KRT19, GAD1,
ALDOC, MAGEA10, ILF3, WFDC2, CD74, CACNA2D2, MUC1, PPP1R26, HLA-DRA, NENF, FAM168B, SCNN1B, ANKRD26, TP73, FLOT2, CDC123, SAV1, SLPI, TSPAN32, NUP93, PCGF1, TRAPPC6A, TRMT9B, TECTA, UNC119,
PTPN18, ENO3, FMO2, CD70, BCAS4, TPM1, B4GALT2, ALOX15, MFAP2, FOXA1, KALRN, FXYD1, MS4A1, LAPTM4B, EXOSC7, PFDN2, QRSL1, NMT2, CD82, ECHDC3, TRH, VWF, BSPRY, LRRC61, RARG,
DCLRE1C, TPSAB1, SFTPD, FEZ1, YME1L1, GOLGA2, NAA80, ZNF324B, RECQL5, PYGO1, KIAA0319, CETN3, MAGEA12, DIO3, PDE1B, USP22, DLX5, KRT17, DLX6, IL21R, MYH7B, AMBN, SCGB1A1, XAB2, EVI5,
SDHAP1, TRPM6, SLC9A5, BPIFA1, C1QA, SBNO2, MSMB, EREG, PRSS21, TSPAN14, SLC38A12, SFN, CHAD, SLC2A6, DHPS, SPANXD, DENND1A, SF3B4, RARA, RYR1, ARHGEF11, UBXN7, PHACTR1, CACNA1G, TSN,
TCF7L1, SYNE3, SEPTIN11, IL5, SSX1, CYP2F1, SLC36A1, RHOG, RAMP3, RABEP1, HPX, AGPAT2, TBC1D9, GRM1, PLPP2, MAGEA4, ECH1, CNTRL, NIPSNAP1, FOXN1, N4BP3, BST2, MAP3K9, SH3BP1, NEUROD4,
LPCAT3, ECPAS, KCNC1, TNNC1, SLC29A2, PPP1R13L, STAT3, NECTIN2, ANP32B, ANXA11, AICDA, ENTREP3, MARCO, LEPR, TGM2, DDX52, MDK, ENTPD6, CNKSR1, PIK3R5, PCSK6, ALKBH4, NFKBIE, ADARB1, ZNRF4,
DRD2, MAGEA1, SLC12A8, DUS2, ISYNA1, NUDT13, CDH18, FOXD2, MTERF3, RASL12, KAZALD1, RASGRF1, GPR35, CYP1A1, ATXN8OS, SCRN1, DNAJC8, CLEC2D, LTA, OTOF, TBL2, NF2, KLHL41, UXT, STX10,
IGFBP4, BCORL1, SCN2B, CD40, SHANK2, SGCA, PKP3, EIF4E, CD22, HABP4, TNR, GPC1, SHB, CCL23, TMEM94, YWHAZ, MNMIP1, POU2AF1, FXYD5, CFB, SPTBN2, CCT7, TRPV4, PRLH, ALDH1A1,
MCM3, WIF1, EPS8L2, FAT4, MPST, PXN, TUBA3D, NRXN3, PDE7B, NR2F6, LSAMP, KAZN, LAMP1, TBC1D2, MYOF, KCNJ12
